Organism: Homo sapiens
Source: CM4AI KOLF21J CRISPRi Gene Perturbation Atlas, Harmonizome

Up-regulated genes (234):
CRTC2, C1QTNF9B, ACADS, AIFM3, OR56B1, OR4M2, SYNDIG1L, CD19, NELL1, SERTM2, SYTL4, NME2, TMEM40, LRRC39, SEMA3E, OR51B5, PTP4A1, SLX1B, CLIP4, MEGF8, MAPK11, ADAT3, ICA1L, CARS1, OR6B1,
ZNF467, AGTPBP1, TBC1D3I, KBTBD2, CLK1, SGPP2, MID1, HLA-DQA1, CD22, MYOM3, XAGE3, SLC18A3, ZC3H11A, FHIP1B, TPH1, HSPA1L, WWC2, CWC25, GFI1, INSRR, ACSM3, PCDHGA11, PRB4, TACR2, TNFRSF13B,
LY6G6C, KAZALD1, CASQ2, MTX3, EVI2A, CD96, CD300LG, FOXR1, ASTL, IL33, ARHGAP44, ZAP70, SCN2B, ANKRD22, SAXO5, EZHIP, PRR15L, DOCK7, EMX2, DUXB, SELL, CDX2, UBXN7, UEVLD, DDC,
CPO, SLC45A2, GCSAML, GDPD4, KLRC1, XAF1, CTSS, LGALS12, SPATA31G1, GATA1, FUT6, SGCA, LPO, H2BC3, AZIN2, PPBP, SPATA46, MPDZ, TOPAZ1, FAM240A, ZNF417, PHOX2A, DDX47, TCP11L1, RASA4,
KLK11, STKLD1, PLA2G12B, FBXL20, CPSF4L, GH1, MCCC1, SBSN, DOK7, LCT, TOM1L1, ENTPD2, CROT, CNTF, MORC1, GJB3, PDYN, RAB7B, PLCZ1, CFI, RGS9, TBC1D26, CGB7, LCP2, SERPIND1,
TRIM73, NIT2, ROPN1B, CFAP99, RNF17, SLC7A9, CMC1, SERPINF1, SLC22A9, MISFA, RFX6, OR51L1, GREM1, OR52K2, EEF1AKMT1, OTOG, NLRP10, NHLRC4, MEOX1, MRPS28, MS4A8, NOVA1, TEKTIP1, PNMA5, MYH7B,
NRROS, CLUL1, TRIM55, CARNMT1, VIT, CFB, LGI3, ZMYND15, TMEM119, PCDHA13, NOTCH2NLR, ST6GALNAC1, COL8A1, NPIPB8, CDH23, SLC5A1, OR2J3, PNMA8B, TLE5, AQP7, GPR83, MAL, G6PC2, TTLL8, ADAMTSL5,
CLEC3A, CD300LF, PROC, SLC6A20, OSBPL6, LKAAEAR1, NXPH3, SPDYA, MYH6, DNAJC22, ALPG, NT5M, PRKAR2A, CACNG3, ASPM, CCL15, FGFR4, CENPT, CABP4, TF, ATG2B, SOX1, CMSS1, TMEM225B, ITGBL1,
C3AR1, CLEC1A, VKORC1L1, IGIP, GBA3, SFTPC, NOTUM, DLX3, SMPX, GNAO1, TREML1, NXF2B, NOP56, ERVW-1, RRAD, ZNF136, PCDHB13, SLC10A1, GATA2, SMLR1, LRRC31, PRPH, COL15A1, GAD2, PRDM8,
SRGN, SEH1L, C11orf91, LAMP3, ANG, GGT5, LSM10, PGM2L1, SPACA3

Silenced gene: C6orf47
